Organism: Homo sapiens
Source: Enrichr library LINCS L1000 Chem Pert
Set type: genes differentially expressed after treatment with a drug or compound
Resource: https://clue.io/

Up-regulated or higher (139):
ADRA2A, NR2E3, PRR14, NPRL3, TAF6, MACO1, ZNF821, TCF3, IFNW1, PATJ, DICER1, HTR3A, UBAP2L, ZNF83, RAB27A, IFNA14, TAX1BP1, LAMP2, PUS7L, PID1, MARF1, HFE, RTN3, P2RY14, NRSN2,
CAPRIN1, PIGF, LMF2, NUP42, RBCK1, ATXN1, AQP7, PPID, SLC26A1, NR4A3, MTMR1, PRKCI, TGM2, NRTN, MAPRE3, MSX1, ZBTB24, SULT1E1, NOX1, ADAMTS8, TOX4, DTNA, COX7A2, CAD, RAB3GAP1,
ATP2A3, TALDO1, ZNF492, GJB3, CCND2, ZNF132, IL16, IDH3A, MTMR8, ABCC5, ATP6V0A1, ENSA, ZNF10, HAVCR1, IGHM, BAD, PVALB, PDE3B, MCTP1, COX7B, KRTAP2-4, CLCNKB, NPAS2, CXCL2, DUSP14,
AFF1, OPRM1, UBR7, NOX4, COMMD8, TIPARP, IQCH, NR0B2, IL17RC, TM9SF1, ULK2, APOOL, ZFAND5, KRT19P2, OGT, RPAP1, FGA, TMPRSS3, LOC100170939, PPP1R14B, PPIB, NSUN6, PTPN13, PSMD10, SIRT3,
CLEC7A, COL4A3, NEU2, APOE, NPR2, HUNK, P2RY2, KLK13, FBXO7, TM4SF1, WASHC3, SHTN1, DTL, HACL2, IL22RA1, TANC2, KIR3DX1, PRKAA2, IFI44L, CALHM2, HBB, STK38, PTMA, NRP2, CDC42EP4,
ITGA2, OPRPN, PYGL, NRF1, ITPR1, DTX2, TBC1D1, PPP1R7, DPYSL4, IL12A, TMT1A, PVR, EIF5A, KCND3

Down-regulated or lower (64):
ABCA2, ABCF1, ACTC1, ADGRB3, AGL, ANGPT2, APOC4, AQP1, ARHGAP15, ARHGAP25, ASGR2, ASRGL1, ATP2B2, ATRX, ATXN7L1, BABAM2, BATF, BIN1, BMP1, BMP7, BRCA2, C2, C9, CAMKK2, CCL11,
CCNH, CDC45, CDK6, CEACAM5, CEP83, CIB2, COPZ2, CORO1A, CPNE1, CROCC, DHX29, DSG2, DYNC2LI1, EEF1D, EIF4E2, EIF4EBP2, EIF5B, ELK1, ETHE1, FKBP4, GOLPH3L, GPATCH8, GRID2, GRIN2C, GSK3A,
GTF2IRD1, GYS1, HDLBP, IFNA2, IGF2BP2, KIAA0753, KIAA1549L, METRN, NMT1, SH3BP5, SLC27A3, TPM1, VPS72, ZNF586

Gene list: CPC006 RKO 6H-bay 11-7821-10.0
